Silenced gene: SYNJ2BP
Species: Homo sapiens
Database: CM4AI KOLF21J CRISPRi Gene Perturbation Atlas, Harmonizome

Up-regulated genes (236):
ABCC9, ABTB1, ACKR5, ADAMDEC1, ADCY3, ALG2, ANKRD34A, ANKRD61, ANPEP, APBB1IP, ART1, ATOH8, AVPR2, BARX2, BFAR, BRSK1, C10orf53, C1orf105, C1orf162, C8orf90, CARD9, CCDC27, CCDC83, CCN6, CD276,
CD300LG, CD80, CERS1, CERS3, CFAP107, CFAP206, CHEK2, CHIT1, CHRD, CIMAP1B, CIMIP2A, CKM, CLEC14A, CLIC5, CLPS, CLPSL1, CMTM2, CNBD2, CNGA3, CRTAM, CTSW, CX3CL1, CYP4F12, CYP8B1, DAW1,
DENND6B, DES, DKK1, DMRT1, DNAJC8, DOK7, DUSP15, ERGIC1, ESPNL, EXD1, FAAH, FAM131C, FAM81B, FAM8A1, FATE1, FBN2, FBXO39, FITM1, FOXI2, FUT6, FZD1, GDF9, GJB1, GPR20, GSTM4,
GTF2E1, GTSF1, H2AC15, H3-7, HAMP, HES2, HIGD1B, HKDC1, HMGCL, HPX, HRH1, HSBP1L1, HSPA8, HUS1B, IL10RA, IL12A, IRX4, ISYNA1, ITM2C, KCNF1, KCNU1, KIF12, KLHL33, KRT18, LAMP1,
LANCL3, LASP1, LCN9, LIPT1, LIX1, LMX1A, LRRC3, LRRC32, LRRN2, LRTM3, LY6G5C, MAB21L2, MARVELD3, MCHR1, MCOLN2, MEIS2, MGAT2, MISFA, MISP, MOB3C, MOG, MORC1, MORN5, MS4A12, MSX2,
MTMR9, MYL7, NDUFS2, NEU4, NIPSNAP3B, NKPD1, NKX6-2, NOTCH2NLR, NR5A1, NYX, ONECUT3, OR10G3, OR52H1, OR52P1, OR56A3, OSBPL7, OVOL3, P2RY2, P3H4, PADI4, PAX6, PCDHAC2, PGAM4, PHF24, PIGW,
PKP1, PLA2G15, PLCB2, PLXNA2, PNPLA1, PON1, POU3F2, PPP1R14C, PRDM16, PRR18, PRSS36, PTK6, PTPN7, PTPRC, PXDC1, RAX, RBBP8NL, REELD1, RERGL, REXO2, RLN3, RNF183, RPL3L, RSAD2, RTL5,
SAMD5, SASH1, SCRN3, SIDT1, SIM2, SKOR1, SLC10A4, SLC22A11, SLC22A13, SLC25A45, SLC26A4, SLC2A5, SLC30A4, SLC39A4, SLC45A3, SMIM28, SMYD1, SNTN, SOHLH1, SPEF1, SPEGNB, SPMIP10, SUGT1, TAS2R41, TCAP,
TCEAL7, TDRD9, TEKT1, TEX35, TEX38, THEM6, THOC6, TLR7, TMC2, TMEM156, TMEM236, TMEM47, TMPRSS12, TMPRSS13, TMX1, TNFAIP3, TNS4, TPH1, TRPC5OS, TSLIG1, TSPO2, TTC3, TTC36, UPK3A, UPK3BL2,
VWA3A, WDR97, WFDC1, WNT8B, YY2, ZC3H12D, ZNF347, ZNF575, ZNF596, ZNF804B, ZNG1C
